# Cytokines Unliganded Alter Sensitivity GSE67295 6

Organism: Homo sapiens
Source: Enrichr library RNAseq Automatic GEO Signatures Human
Set type: genes differentially expressed between conditions of a GEO RNA-seq study

Up-regulated or higher (250):
PLCXD1, ZNF503, SPHK2, C19orf25, MAZ, CELF4, SOWAHC, RPL7P1, PCDHGB1, TERB1, FTH1P2, RP11-192H23.4, CH17-39B16.1, METTL21A, AMZ1, TSLIG3C, LLNLF-173C4.1, RP5-859M6.1, INAFM1, C5AR2, PKMYT1, TBC1D27P, PVRIG, UNGP1, RASA4,
C2orf80, RBBP8NL, MT-ND6, CDT1, SIPA1, RDH5, NOP53, SPC24, CNNM3, HAUS5, RPH3A, ARGFX, RASSF6, IGHVII-30-43, SHROOM1, CTD-2349B8.1, RBM20, PALM3, RPS2P55, UBALD2, ZDHHC24, IGFBP2, SLC11A1, IBA57, KIF18B,
KRT42P, TLE3, RGS3, THRA, RP11-347C12.3, AC008132.13, ELOA3DP, FLACC1, ARRB1, HNRNPLP2, AC017081.1, LRRTM4, AC109486.1, ZNF771, RP11-887P2.3, ATP5MGL, LSAMP, MSRB3, NXPH3, RAPGEFL1, SIK1, MS4A4E, TMPRSS11B, EEF1A1P38, RAB40B,
CFAP91, RP11-298A10.1, SAMD1, TXK, CNTNAP2, LRIG1, CTU1, AC003002.6, KLHL35, RPL12P15, SKA1, KCNK6, ARHGEF28, A4GALT, C2orf81, MAG, HAVCR2, RAX2, HR, KYAT1, SLC25A25, C6orf132, GPR137, CD6, ZNF69,
FAM9C, ELMOD1, PEX26, GPR12, RUMY3, GINS4, UBE2SP2, SMG1P7, RP1L1, RP11-597D13.7, H2AC21, TTLL9, ZNF726, FAM110A, TEDC1, MOV10L1, GPR21, GPR173, LRRC28, MTND6P4, NRARP, TCHP, CALCRL, PLIN5, NUTM2E,
PROB1, PODN, LRRC37A7P, FEM1A, NALCN, CHRNA3, KCNC1, TSPAN4, ZNRF1, RHOH, HNRNPA1P10, LRRN4CL, CREG2, NBL1, RP11-566K19.12, ADRA2C, RPS7P1, PITPNM2, CES4A, FRMPD1, SBK1, KBTBD12, GFI1B, PCSK5, PKN3,
ZNF428, DIO3, RP11-339B9.1, AGXT, TMEM191C, C15orf40, IL40, RP11-542C16.2, GADD45G, DNAJB13, ARHGAP42P5, RP11-33O4.2, H4C1, RNF212, FZD8, EGFL8, RP11-778D9.4, RAB37, HLA-V, PIP5KL1, ART3, ZNF219, RP11-804M7.1, CYB561A3, BAHCC1,
ELMO1, HRH4, CGNL1, CHTF18, DPYSL5, RP11-540D14.8, RP11-977G19.10, MEX3D, CFAP97D1, MTCO3P22, RIMS4, SLC19A3, CAMK2A, SPOCK2, PCDH11X, LILRB1, CTXN1, IGFBP4, TPGS1, TMEM238, MNX1, METRN, RP5-928E24.4, CLDN16, DRC8,
CTC-281F24.3, PGLYRP2, PRX, RADIL, NEU4, AL353898.1, TSSC2, MAFA, MAGIX, GLRX, SIX5, FRG2, RP11-371E8.4, CTD-2410N18.5, LST1, PRR13P5, CCNP, TMEM130, GSDMA, AC017081.3, RP11-586D19.1, SLC22A20P, KIF12, DACT3, RP11-330M2.4,
INHBE, POU2AF1, VPS51, KCNK13, ST3GAL2, KLK11, MBD3, SKIDA1, ARHGAP33, LYRM4, RP3-375P9.2, KRT18P11, COL23A1, LIX1L, RNF157, PPARD, AIPL1, ECI1, C5AR1, CTA-351J1.1, CEP126, RP11-390M11.1, CCDC134, GDF1, SPINDOC

Down-regulated or lower (250):
EMB, LAMP2, PPP4R1, APC, NSF, CASP3, LIN7A, ENO1, KDM5B, TNFRSF11B, FAT1, CCNT2, PSMA2, EPHA4, THOC2, ARL15, THBS1, BNIP3, SEC24A, NUDCD1, FNBP4, PALS1, OTUD4, SNX13, SLK,
TET2, LSM12P1, RGPD6, IBTK, NBPF12, LDHA, ARAP2, STOM, GTF2H2C_2, USP15, GNA13, UBE2D3, PGK1, GOLGA7, ZNF24, PNPLA8, RNF13, BNIP3L, PTP4A1, TENT2, AP1G1, NUP153, ATR, HSBP1, ARL5B,
USP32, TTC14, TMX1, CTTNBP2NL, COQ10B, RP11-196G11.1, FZD6, USP25, ELMO2, MFSD8, BAZ1A, DDX3X, SRI, PDS5B, C1GALT1C1, MAPK6, SCYL2, EFR3A, VPS54, ZBTB2, TRIP12, S100A11, CHMP5, MYO6, LGALS3,
DNAJC15, QKI, SLC5A6, PGAM1, SEC24B, MBNL2, SEMA3C, INTS12, WDFY1, DYNLT1, RAB27B, PPP1R21, SUCO, HIF1A, ST8SIA4, RIPK2, KIF13A, NPEPPS, RAB11A, RDX, FBXL5, RLF, SECISBP2L, RRN3, NRIP1,
EPS15, ZNF117, DHX32, GOLGA4, PRPF40A, CAND1, NBPF8, PSME4, SCARB2, PIK3CB, ARMC8, YTHDF3, GLS, MYO1B, ELL3, ITGB6, TM9SF2, PITPNB, SLC25A36, TBCEL, ERRFI1, SLC4A7, NPNT, YPEL5, KYNU,
SCML1, ICE1, PSMA3, PSMA4, SMARCAD1, EDN1, KITLG, ARRDC3, ADAMTS9, NCKAP1, VMP1, ECPAS, RRM2B, PPA1, DYRK2, WASHC4, NUP160, SNX14, NBPF6, VPS41, CCNC, HNRNPLL, GPBP1, ARHGAP21, PTPN12,
MYL12A, FAM91A1, NMD3, ZNF207, CD164, PLEKHF2, TMEM87A, MAL2, CMTR2, ANKHD1, MORC3, PRP4K, DCUN1D4, EIF2S2, DDX5, SETX, JADE3, ZBTB33, RBMS1, REV3L, VPS8, WDR48, RPS6KB1, KPNA4, EFL1,
MTRR, FYTTD1, CD55, NAA25, MARCHF5, PSMA5, TRIM33, FCHO2, CAPZA1, OLFM3, ADNP, ATP11C, DHX36, PICALM, TBK1, PLK2, ZBTB6, MARCHF7, ORMDL1, MAT2A, CEMIP2, B3GALNT1, GPD2, FOXJ3, HNRNPH1,
PYURF, CROT, TASOR2, UBA6, SMS, RUFY2, SUPT20H, SMARCA5, NEBL, MOSMO, HADHB, DNAJA1, CHD1, MAP1LC3B, LAPTM4A, SPIN3, EPB41L5, CUL4B, SNX6, ITM2B, NAMPT, DCAF4, MGAT4A, SCAMP1, ZMYM2,
SLC35A1, ROCK2, CTNNB1, CDK6, MTRNR2L6, ANKIB1, PPP2R2A, ATMIN, NIPSNAP3A, UBE4A, ZFAND5, PLEKHA8, TANK, GTF2I, CCNL1, CH17-264B6.4, EIF4A2, PCGF5, NR2C1, ZBTB21, SPTSSB, UGCG, LIPA, PPP6C, USP24

Study: GSE67295
